# Ralimetinib dimesylate_PANC-1

Organism: Homo sapiens
Source: Harmonizome dataset Tahoe Therapeutics Tahoe 100M Perturbation Atlas
Set type: drug perturbation
Association: gene-drug perturbation associations by differential expression of gene following drug perturbation
Measurement: gene expression by RNA-seq

Ralimetinib dimesylate perturbation in PANC-1 cell line (Tahoe Therapeutics)

Increased expression (100):
RPS16, RPS12, RPL35A, HSP90AA1, RPS3, MT2A, RPLP2, RPL37A, RPS17, RPL12, FTL, RPLP1, RPL26, RPS8, RPL9, ZNF292, PRELID2, RPL11, LUC7L3, ANGPTL4, RPS25, RPS19, RPL7, SRRM2, PNISR,
RPLP0, RPS14, RPL36, B2M, DDIT4, PTP4A2, RPL23, KTN1, RPL30, NCOR2, PDE3B, RPS6, RPL37, RPL31, HSPA1A, NACA, NFIA, EIF5B, HSPD1, MBNL1, NAP1L1, RPS24, SET, SEPTIN7, STAT1,
MATR3, IFITM3, RPL18, CBX3, KMT2E, RACK1, SLC25A37, SRSF11, RPL21, REV3L, RPS27, RPS20, FAM13A, FOSL1, EIF2S2, RRM2, COXFA4, RPL5, SOX9, MED13L, HPCAL1, PRRC2C, RB1CC1, NXN, PA2G4,
TFDP2, LOC102724023, YEATS2, TPT1, RPS2, FOSB, GPX4, SON, HNRNPH1, UQCRB, SREK1, NOP58, RPL17-C18orf32, RPL36A, HSP90AB1, DHRS3, ANP32B, NFKBIA, RPL19, RPL35, SPATS2L, TPI1, ARID4B, CCDC88A, TNRC6A

Decreased expression (100):
GAPDH AKAP12 HSP90B1 HSPA5 AHNAK VCL TM4SF1 UBC ERRFI1 SLC35F3 CD44 SERPINE1 CANX VIM SCD THSD4 ACTN4 PABPC1 EGFR ITGA2 MACF1 ITGB1 DST ACTG1 P4HB
TRIO TMEM123 MAP1B RTN4 TPM1 H1-0 LOC112694756 KCNQ5 ZCCHC7 FBL ATG7 CALR PDIA4 CALU EXT1 PTPN14 SLC4A7 AHNAK2 AP2B1 HDLBP UBASH3B RASAL2 SPAG9 EHBP1 NT5E
ELL2 PDIA6 PHLDA1 PDIA3 CTNNA1 CALM2 SEMA4B ANXA2 TAX1BP1 ATM TRIP12 APP UAP1 RAP1B SMURF2 MAP4 GNB1 SLC38A2 TCF12 SBF2 BMAL2 JPT2 ASPH UACA ZFAND3
ARHGAP29 HSPG2 CTTN HMGA2 PGK1 FRMD5 VTI1A MAP3K20 LPP SETX ACTR2 SPRED2 TAOK1 JUN IQGAP1 NF1 SAMD4B WASF2 EIF4G2 LMAN1 CD59 TMEM41B MCL1 HNRNPA2B1 ZNF780B
